Human CD4+lyphocytes 29 years vs 61 years GSE62373 aging:154
Homo sapiens, Enrichr library Aging Perturbations from GEO

Study: GSE62373
Set type: genes differentially expressed between older and younger samples
Resource: http://www.ncbi.nlm.nih.gov/geo/

Up-regulated or higher (258):
ACD, ACOD1, ACTA2, ACTN4, ADGRG1, ADRB2, AHSA2P, ALPG, ANKRD37, AP1G2, AP3M2, APBB3, ARHGDIA, ATG14, AUP1, BANF1, BCL3, BLOC1S1, BLZF1, BTN3A2, CALCOCO1, CALHM1, CAMK2N1, CASP5, CCDC69,
CCDC86, CCL20, CCL23, CCL3, CCL3L1, CCL3L3, CCL5, CD37, CD3E, CD69, CD8A, CD99, CDIP1, CDK4, CENPT, CFB, CFDP1, CHPT1, CIRSR, CISH, CLDN25, CLEC2B, CNOT3, COX14, CRTC2,
CRYBB2, CRYBG1, CSNK2A2, CST7, CXCL1, CXCR3, DCAF4, DDIT4, DDX3Y, DDX41, DGCR8, DHX58, DMWD, DNAAF1, DNAJC1, DNAJC15, DNPEP, DOK2, DPM3, DPYSL4, DRAP1, DUSP2, DYNLRB2, EBI3, EIF1AY,
ELOF1, EOMES, EPHA1, EPSTI1, FAHD2B, FAM117A, FGFBP2, FLT3LG, FOXO4, FTO, G0S2, GADD45B, GBP1, GBP5, GDI1, GDPD5, GIMAP1, GJB2, GNLY, GOLGB1, GPKOW, GPS2, GPSM3, GRHPR, GRINA,
GTSF1, GZMA, GZMB, GZMH, GZMK, HAPLN3, HDHD3, HERC6, HIVEP2, HLA-C, HLA-DRB1, HLA-DRB3, HLA-DRB5, HLA-G, HNRNPLL, HOPX, HOXB2, HSPE1, IDO1, IER2, IFI44L, IFITM1, IFNG, IGFBP3, IGFBP4,
IL18RAP, IL2RB, IL2RG, IL32, IL36G, IL6, ISG15, JUNB, KDM5D, KHDC4, KLRG1, KXD1, LAG3, LOC285628, LRP10, LY6E, MCOLN2, MDC1, MGRN1, MIAT, MIMS2, MLF2, MRPS30, MTA2, MTLN,
MTRES1, MX2, NABP1, NAP1L3, NCF1C, NDRG3, NDUFS2, NFS1, NKG7, NOP58, NSG2, NSRP1, NT5C3B, OASL, OR7D2, OSBPL7, PA2G4, PCGF1, PCSK1N, PEBP1, PELP1, PEX6, PIM2, PLA2G4C, PLAC8,
PNN, PNPLA2, PPFIBP2, PPP1R16B, PREX1, PRF1, PROK2, PSTPIP2, PTOV1, PYGO2, RAB34, RAD23A, RBCK1, REL, RFX1, RHBDD2, RHOB, RHOT2, RNF123, RNF166, RPL23, RPL7, RPL7A, RPS19, RPS4Y1,
RPS4Y2, RSRP1, S1PR5, SARS1, SBNO2, SC5D, SELENOM, SEPTIN7, SETD1A, SF3B4, SFXN2, SH2D2A, SHISA5, SIN3B, SLAMF7, SLC39A8, SNHG15, SNRPA, SOCS1, SPATS2L, SSRP1, STARD3, STAT4, STIM1, STOM,
STXBP2, SYT11, SYTL3, TACC3, TBC1D2B, TBCD, TERF2IP, THBS1, TMCO6, TMEM140, TMEM214, TMEM238, TMEM79, TNFSF10, TNIP3, TPP1, TRANK1, TRIM22, TSPOAP1, TTC31, TUFT1, TXNIP, UBQLN4, VAMP2, VPS52,
VTI1B, WDR6, YPEL3, ZBTB2, ZDHHC24, ZFYVE19, ZNF593, ZNF683

Down-regulated or lower (342):
TIPE1, ATP5MK, WASHC2A, SRFBP1, FOLR3, SLC31A2, TRIM59, NXPE3, CRYZ, IFNAR2, GCC2, IRAK3, SPIRE1, ACTN1, RNF175, TLR1, IKZF1, RBAK, SHTN1, EIF2A, TGFBR2, CDK11A, PLAG1, CAPZA2, NOD2,
PPT1, ADCY7, SVIL, SGK3, ATP2B1-AS1, CRISPLD2, CERT1, PLXDC2, IL6R, LHFPL2, FAM107B, HLA-DMB, CCNYL1, TACSTD2, SPIN1, ARID4B, MTMR11, ITGA2, UHMK1, SYNJ2, NFAT5, DEFA1B, EMP1, EIF2S2, CHURC1,
GPA33, CWC25, CUEDC1, KCNA3, TGFBI, CD58, NDFIP1, HK3, TLR7, DDX46, IRAG2, ENOPH1, CD3G, TYW3, AGO2, CST3, TIMP2, LY86, SH3BGRL2, HAVCR2, GK, ZSWIM6, SYK, HNRNPA3, CYBB,
LIAT1, ACP5, HES4, NDFIP2, RAB32, AKAP13, SPATA13, CXorf38, ZNF641, TYROBP, FSCN1, C3AR1, RYBP, ZNF280D, DDX6, ZNF281, SEPTIN6, VPS13C, PITPNC1, HERC1, HVCN1, ELK3, ZMIZ1, SFMBT2, GPRIN3,
XIST, ABCA1, PHACTR2, CAMP, CPVL, TRIM52, IL10RB, IL6ST, KBTBD11, TIAM1, SCARNA9, SERPINE2, ZBTB10, LILRA2, EGR2, NR2C2, OSBPL8, DEFA3, OSTF1, OLIG1, AGMAT, NINJ2, CLIC5, NOTCH1, LOC389834,
DAB2, BIRC2, PPTC7, KCTD12, CD93, CAMSAP1, MCEMP1, UBN2, ELF2, TAOK1, MGST2, INO80D, LRRC56, ITPRIPL2, TBC1D9, DDI2, LRRN3, MEF2A, SLC16A6, CPEB4, DOCK10, DNAJB14, RASA2, GK5, SCPEP1,
DIP2B, HTRA1, ZC2HC1A, BAG4, PLLP, TMEM254, PPP2R5E, TNIK, RAB22A, CERS6, ARID4A, BOD1L1, IFNGR1, IRAK2, GALNT4, FTH1, BAGE2, TIMCC, CXXC5, SLC5A3, SNRPD3, CSF1R, GNA15, YBX3, GPR160,
TBC1D23, UTP23, RAB31, SPAG9, MYOM2, SLC2A6, ENG, ZFP91, UFL1, CHST15, E2F2, SESTD1, AIF1, MXD1, LMAN1, EGR1, VOPP1, IKZF3, CCDC137, TMEM154, CNST, ST6GALNAC1, FAM13B, RBM12B, VPS37C,
SPTBN1, SLC25A36, MED13, CD151, ITPRID2, GPCPD1, HEBP2, BCOR, PRKCE, SETX, TSPAN5, RHOQ, SETD9, SELPLG, CBX6, SIGLEC10, MN1, ARG2, MT1F, FCGRT, LYSMD2, TNS3, BAGE3, LPP, PLEKHA1,
STX6, TAGLN2, CXCL8, SLC7A6OS, MAML2, SLC35E4, NUFIP2, ZNF148, BAGE5, MMP28, SLC43A2, BIRC3, BEX2, FLNB, HPSE, ITGA4, TMX4, FCN1, PHGDH, SLX4IP, NOG, ADSL, TPST1, MPP1, CA2,
CDK5R1, CCR4, ZNF815P, PLBD1, SF3B1, RNU11, TYMS, ARL17A, ITGAV, ZKSCAN1, AMD1, CEP85L, HSD17B12, ID3, CENPN, GTF2IP1, TGFBRAP1, UGGT1, HOOK1, HNRNPR, BEX3, MCMBP, TNFRSF10A, ZNF467, PTPRC,
TMEM51, UGCG, TOP2A, ARMCX2, NRIP3, ATF5, CYSLTR1, MTSS1, XYLT1, SLC49A4, MFSD1, GNG8, BMP2K, C17orf75, SP100, GRB2, GPR18, CD300C, EDAR, PIAS4, PECAM1, OLR1, POM121, SLC16A10, DEFA1,
GMCL1, UCP2, CREBBP, RAD21, DDX17, MARCKSL1, ARL14EP, NEK4, ZRANB1, SOS2, TBXAS1, HLA-DPA1, C2orf15, ASGR1, SPINK1, SSH1, GNL3L, TSPAN3, ALDH2, ERGIC2, ALKBH8, MFHAS1, MBP, AGFG1, NIBAN1,
USP33, SDCBP, XRN2, PKIA, H2AC6, SUMO4, RSPRY1, GVINP1, ZMYM5, TMSB15B, SLFN5, GAPT, ARAP2, IFNGR2, HBS1L, NMB, STXBP3
